Gene set: CRCGN015_MCF10A.WT.HP_24H:D12
Species: Homo sapiens
Database: Harmonizome dataset Carcinogenome Chemical Perturbation Carcinogenicity Signatures
Description: metronidazole 11.5 um perturbation at 24 h in MCF10A.WT.HP (Carcinogenome)
Set type: small molecule perturbation
Association: gene-small molecule perturbation associations by differential expression of gene following small molecule perturbation
Measurement: gene expression by L1000 assay

Increased expression (16):
AGR2, UBQLN2, CNPY3, KLHL9, SATB1, LGMN, TCFL5, DENND2D, SLC5A6, PRPF8, MMP1, MALT1, HDAC1, CGRRF1, ARB2A, RFC5

Decreased expression (44):
ITFG1 PSMB8 TXNDC9 HSPA8 DNAJA3 EIF4G1 PSMB9 MAPKAPK3 PDCD10 UNC50 GNRH2 TENT4A IPO13 TMEM259 TUBA4A FBXL6 EXOSC4 THSD4 TNFRSF25 SOCS1 ACY1 DNAJA2 GPAA1 REV1 SGK1
MEGF6 STARD7 LIM2 MMADHC MAP4K4 MEF2B DRD4 ZFPM1 TMEM127 SAMD4B ATG101 DYRK1B SPHK2 HIC1 LOC102724652 HSF1 CCN6 SLC5A2 VPS28
